Organism: Homo sapiens
Source: Harmonizome dataset LINCS L1000 CMAP Signatures of Differentially Expressed Genes for Small Molecules
Set type: small molecule perturbation
Association: gene-small molecule associations by differential expression of gene following small molecule perturbation
Measurement: gene expression by L1000 assay

Increased expression (49):
1060P11.3, ALDH6A1, ATF3, BLNK, CD74, CD9, CES1, CHST1, CLEC2B, CREB3L1, DNAJB6, EMP1, ENAH, EPHX1, FAM3C, GPM6B, GREM1, GYPC, HERPUD1, HLA-B, HLA-C, HLA-DPA1, HLA-DQA1, IDO1, IFI16,
IGKC, IGL, IRF6, MEF2A, MME, MMP10, NES, NR1H2, PDE2A, PKM, PLAU, RGS16, RNF167, RSL24D1, S100A8, SCNN1A, SERPINE1, SOCS2, STX1A, TM9SF3, TMEM158, TRIM2, VSNL1, WNT5A

Decreased expression (40):
- APLP2 (amyloid beta precursor like protein 2)
- FLRT3 (fibronectin leucine rich transmembrane protein 3)
- IMPA2 (inositol monophosphatase 2)
- RBMS1 (RNA binding motif single stranded interacting protein 1)
- FN1 (fibronectin 1)
- ADGRG2 (adhesion G protein-coupled receptor G2)
- CHPT1 (choline phosphotransferase 1)
- FGG (fibrinogen gamma chain)
- SORD (sorbitol dehydrogenase)
- YTHDF1 (YTH N6-methyladenosine RNA binding protein F1)
- SCUBE2 (signal peptide, CUB domain and EGF like domain containing 2)
- TENT5A (terminal nucleotidyltransferase 5A)
- DKK1 (dickkopf Wnt signaling pathway inhibitor 1)
- CST3 (cystatin C)
- ATP9A (ATPase phospholipid transporting 9A)
- RBP1 (retinol binding protein 1)
- FGB (fibrinogen beta chain)
- GSTM3 (glutathione S-transferase mu 3)
- YWHAB (tyrosine 3-monooxygenase/tryptophan 5-monooxygenase activation protein beta)
- S100A10 (S100 calcium binding protein A10)
- SERPINA3 (serpin family A member 3)
- JPT1 (Jupiter microtubule associated homolog 1)
- CLU (clusterin)
- GPC3 (glypican 3)
- TMEM97 (transmembrane protein 97)
- PTP4A1 (protein tyrosine phosphatase 4A1)
- KCTD12 (potassium channel tetramerization domain containing 12)
- SLC39A4 (solute carrier family 39 member 4)
- NPY1R (neuropeptide Y receptor Y1)
- DYNLRB1 (dynein light chain roadblock-type 1)
- SOX11 (SRY-box transcription factor 11)
- POSTN (periostin)
- VPS28 (VPS28 subunit of ESCRT-I)
- TSPAN13 (tetraspanin 13)
- FGA (fibrinogen alpha chain)
- TM4SF1 (transmembrane 4 L six family member 1)
- ACTA2 (actin alpha 2, smooth muscle)
- TFPI2 (tissue factor pathway inhibitor 2)
- IGFBP6 (insulin like growth factor binding protein 6)
- SPINK1 (serine peptidase inhibitor Kazal type 1)

Gene set: BRD-K05197617_-666_HEPG2_6.0_h_10.0_um
